Organism: Mus musculus
Source: BioGRID ORCS
Library: CRISPRn targeted mouse library (Liu, 2020) (CRISPRn, knockout, Cas9)
Format: Pool, negative selection
Genes scored: 566
Analysis: MaGeCK
Hit criterion: Score.1 (p-Value) < 0.05 AND Score.2 (FDR) < 0.05
Study: Liu X (2020), PMID 32355287

Hits (32):
- Lig4 (ligase IV, DNA, ATP-dependent): p-Value 4.96e-06
- Polq (polymerase (DNA directed), theta): p-Value 4.96e-06
- Trrap (transformation/transcription domain-associated protein): p-Value 4.96e-06
- Fancc (Fanconi anemia, complementation group C): p-Value 3.47e-05
- Fancm (Fanconi anemia, complementation group M): p-Value 3.47e-05
- Pcna (proliferating cell nuclear antigen): p-Value 3.47e-05
- Nhej1 (non-homologous end joining factor 1): p-Value 4.47e-05
- Pold1 (polymerase (DNA directed), delta 1, catalytic subunit): p-Value 0.000114
- Xrcc6 (X-ray repair cross complementing 6): p-Value 0.000144
- Vcp (valosin containing protein): p-Value 0.000164
- Esco2 (establishment of sister chromatid cohesion N-acetyltransferase 2): p-Value 0.000194
- Smc3 (structural maintenance of chromosomes 3): p-Value 0.000223
- Abraxas1 (BRCA1 A complex subunit): p-Value 0.000293
- Mdc1 (mediator of DNA damage checkpoint 1): p-Value 0.000303
- Mad2l2 (MAD2 mitotic arrest deficient-like 2): p-Value 0.000372
- Mrpl2 (mitochondrial ribosomal protein L2): p-Value 0.000432
- Pola1 (polymerase (DNA directed), alpha 1): p-Value 0.000481
- Apex2 (apurinic/apyrimidinic endonuclease 2): p-Value 0.00061
- Apex1 (apurinic/apyrimidinic endonuclease 1): p-Value 0.00065
- Rpl13a (ribosomal protein L13A): p-Value 0.00072
- Atr (ataxia telangiectasia and Rad3 related): p-Value 0.000749
- Pole2 (polymerase (DNA directed), epsilon 2 (p59 subunit)): p-Value 0.000769
- Ruvbl1 (RuvB-like AAA ATPase 1): p-Value 0.000789
- Rif1 (replication timing regulatory factor 1): p-Value 0.000809
- Cdca5 (cell division cycle associated 5): p-Value 0.000829
- Prkdc (protein kinase, DNA activated, catalytic polypeptide): p-Value 0.000869
- Kat5 (K(lysine) acetyltransferase 5): p-Value 0.000938
- Ints3 (integrator complex subunit 3): p-Value 0.000968
- Xrcc5 (X-ray repair complementing 5): p-Value 0.0012
- Mus81 (MUS81 structure-specific endonuclease subunit): p-Value 0.00171
- Babam2 (BRISC and BRCA1 A complex member 2): p-Value 0.00249
- Smarca5 (SNF2 related chromatin remodeling ATPase 5): p-Value 0.0025

Screen: Decreased resistance to drug in CH12F3, Amsacrine 25.84 nM
The authors combined chemical screens using 36 DNA-damaging compounds with targeted CRISPR knockout screens focused on 414 DNA repair genes in the mouse CH12F3 lymphoma cell line.
Cells: CH12F3 (Lymphoma Cell Line)
Setup: Drug Exposure, 12 Days, Amsacrine 25.84 nM
Phenotype: response to chemicals
